# MXD1

Organism: Homo sapiens
Source: Harmonizome dataset LINCS L1000 CMAP CRISPR Knockout Consensus Signatures
Set type: gene perturbation
Association: gene-gene associations by differential expression of gene A following perturbation of gene B
Measurement: gene expression by L1000 assay

MAX dimerization protein 1. This gene encodes a member of the MYC/MAX/MAD network of basic helix-loop-helix leucine zipper transcription factors. The MYC/MAX/MAD transcription factors mediate cellular proliferation, differentiation and apoptosis. The encoded protein antagonizes MYC-mediated transcriptional activation of target genes by competing for the binding partner MAX and recruiting repressor complexes containing histone deacetylases. Mutations in this gene may play a role in acute leukemia, and the encoded protein is a potential tumor suppressor. Alternatively spliced transcript variants encoding multiple isoforms have been observed for this gene. [provided by RefSeq, Feb 2011] (NCBI Entrez Gene Database, 4084)

Increased expression (249):
SSBP2, ZBTB18, CYP1B1, ZDHHC6, IMPA2, LTF, OLFM4, NTS, DCXR, PAN2, HMGB2, CDKN2C, FADS1, CDC20, BMP4, MDFIC, PCP4, PPA2, LSM2, DCK, DLGAP5, TRMT5, NUSAP1, RAPSN, NMU,
POLE2, SELENBP1, STEAP1, INSIG1, ANPEP, PRKCB, PSIP1, CDCA4, CCNA2, ARL3, RTN3, BIRC5, PTGS2, SLC37A4, DEGS1, WFDC2, TMEM38B, PRDX2, SLC3A1, ENO2, CBX5, IGFBP5, TMT1A, GATM, HS3ST1,
ALDH2, HMGB1, TMX4, PER3, ITGB3BP, MPP1, PKM, MICU2, CHI3L1, MNDA, NETO2, RNASE2, SEPHS1, NRGN, NQO1, LBR, MATN2, TM7SF2, KIF20A, FGL2, CRLF1, AKR7A2, EPHX1, NUDT11, FCER1A,
LEPR, PTGER3, NVL, H2AZ2, SLC2A4RG, GPR183, CDC42EP3, CA12, DPYD, SEC23A, NEK2, NIPSNAP2, CTSH, GRB14, ABCC4, RARRES1, GET1, IDH2, ABHD10, ECI2, TMEM14B, STMN1, PRKACB, WDR7, PPP3CB,
PSRC1, DBF4, FCGR2B, THYN1, PCGF2, GBE1, PIMREG, HADHA, CLEC10A, SLC27A5, TNFAIP8, PGAM1, RARRES2, MS4A3, HPF1, HMGN4, CDK1, COLEC12, MMP12, NQO2, ATF1, SKIC8, NUCKS1, LTBP1, RACGAP1,
SUCLG2, PTP4A2, ARID4A, PRUNE1, CHKB, HMGN5, HSD11B1, EFEMP1, HAS2, NREP, FCN1, RSBN1, LTA4H, CCNB2, GCA, SAXO6, FBXO5, DHCR24, SSBP3, NELL2, TNC, SETMAR, CCNF, PLN, KHK,
ANP32E, SLC4A4, APOBEC3G, ACP3, PRKAR2B, AZF1, DLEU1, CYFIP2, COL1A2, CKAP2, SDHAF3, SERPINB9, SAP30, SPC25, RANBP1, TIMM9, RPS4Y1, HMGN2, HOXC6, KIF1B, PLEKHF2, SRP9, EREG, TOP2A, TCFL5,
PRKCA, PRRC2A, PPP3CA, PLOD2, ACSM3, TMSB15A, CENPX, IPO5, HP, FECH, PTGES3, THAP12, ARHGAP19, EIF2AK2, ACAT2, TBL1X, SAMSN1, TARDBP, LGALS2, CTSZ, NEIL3, CD1C, KIF15, PDCD4, FHOD3,
HMGB3, FBXL5, DEK, ELOVL6, RNASEH2A, RFC4, EPHX2, RPA3, CCNI, KANK2, DIRAS3, TIA1, ABCD3, FLOT2, ANKS1B, UNC119B, ITGA4, CRYL1, NT5DC2, CEP15, EHMT2, CA9, POLD2, DUT, GOLM1,
CTNNAL1, SSX2IP, NR1D2, B3GNT1, APMAP, WT1, RMI1, AURKA, CDKN3, CLEC11A, ZNF443, CD2, AGPAT1, SLC47A1, HSD17B4, YEATS4, PFDN5, RNASE6, PRDX3, NCAPD3, RLIG1, NPM3, CST3, GLO1

Decreased expression (248):
IFI27, ISG15, IFI6, GNAS, IFI44L, KRT14, RELB, IFIT1, FABP4, MX1, MAP7, CDKN1A, TNFSF10, IL32, IFIT3, TM4SF1, KRT17, PERP, GPRC5A, SGK1, AQP3, HSPA1A, KRT23, ISG20, TUFT1,
SLC12A2, OAS1, OAS3, ABLIM1, OAS2, RFTN1, ATF3, HOPX, MCL1, H2BC12, CRYAB, IRF7, IFI44, IER5, KRT7, ECM1, DHRS2, RND3, HMOX1, HSPB8, CADM1, AREG, CXCL10, LGALS3BP, RSAD2,
MYBPC1, STAT3, KLK10, MGLL, HSD17B2, FN1, RBMS1, FXYD3, MVP, NEDD9, TNFRSF10B, MAGEA3, TRIM29, COG7, SPRED2, PLK2, PARP12, RGCC, ZNF91, DNAJA3, OASL, ZMAT3, PMAIP1, APOD, KRT5,
SCGB2A2, FHL2, TPD52, SIK1, RTN2, TFAP2C, XIC, KLF4, TRIM22, TCIM, MFAP5, MX2, NEAT1, TNIP1, NRCAM, RIGI, IFIH1, TNFAIP3, CLTB, HERC6, TAP1, KLF6, IFNGR1, MT1X, HOMER1,
TNNC1, MT1F, DUSP5, HECA, DYNLL1, EPHA2, CXCL8, EMP1, LAMC2, IFIT2, NPIPB3, CLIC5, BCL3, LAMP3, TACSTD2, SWAP70, TIGAR, PLPP2, CX3CL1, SERPINB5, MAP1LC3B, TENT5A, IRF9, WIPI1, H2BC5,
S100P, FCN3, PLEKHM1, CCN2, AMIGO2, IGF2BP3, SQSTM1, C1QA, DNAJB6, SAMD9, MIR22HG, LYPD3, SLC38A1, HSPH1, RAB11FIP1, SOX4, MT1E, CEBPB, SP110, MT1M, COL11A1, OPTN, SASH1, IGF1R, CRK,
DOCK9, TSC22D2, PIP, TRIM14, SMAD3, PODXL, IFI16, ELF4, EGR1, PXDC1, AZGP1, CXCL14, ITGAV, DKK1, STC2, DNAJB2, TIMP3, PXDN, ABCG1, APOLD1, FILIP1L, DUSP6, ANXA3, IFI35, TIPARP,
SEC14L1, DRAM1, SPARCL1, PPA1, SAMD4A, MAGEA12, C1QB, XAF1, FNDC3B, KLF5, RRAGC, HLA-B, CYP27B1, PTHLH, SAT1, FABP7, PI3, CTTN, PPP1R15A, CYB5R1, MYC, RTP4, SLC2A10, ARMCX3, PELI1,
SERPINB2, NLRP2, COL4A2, POLDIP2, AKR1B10, IL13RA2, EGFL6, KIAA0040, MAST4, LPIN1, ZBED2, DDX21, CCND3, MYO1B, FOSB, NFKBIA, GABARAPL1, PSMB8, PDZD2, CXCL2, MAGEA1, MT1G, EDN3, TNFAIP1, DKK3,
ETHE1, HERC5, CD59, RABAC1, RAPGEF5, POLR3E, SCGB2A1, KLK5, WWC1, ZNF512B, INPP4B, H2AC6, MAFF, SPINK2, QPRT, OLFML2A, NNMT, DNAJC12, GBP1, NTRK2, SLPI, SP100, ADAM17

Link: https://ncbi.nlm.nih.gov/gene/4084
